# Perindopril (erbumine)_J82

Organism: Homo sapiens
Source: Harmonizome dataset Tahoe Therapeutics Tahoe 100M Perturbation Atlas
Set type: drug perturbation
Association: gene-drug perturbation associations by differential expression of gene following drug perturbation
Measurement: gene expression by RNA-seq

Perindopril (erbumine) perturbation in J82 cell line (Tahoe Therapeutics)

Increased expression (100):
SERPINE1, ATP13A3, TXNRD1, SLC12A8, EXT1, PHLDB2, DIAPH3, TRIO, MBNL1, IL6ST, PICALM, SEC61A1, ASAP1, ANXA1, GLS2, PPME1, SPAG9, FNDC3B, SLIT2, EIF4G2, CCNL1, TPX2, CRIM1, ETS1, FXR1,
DYNC1H1, NUP153, ARF4, ZCCHC7, VMP1, GLIS3, ARFGEF2, GOLGB1, UBQLN1, B4GALT5, NALF1, PRKDC, CLTC, PTPRM, CKAP5, DPM1, PALM2AKAP2, TEAD1, ECT2, TMEM178B, FAR1, HIF1A, HEG1, DST, SFPQ,
ZSWIM6, KDM6A, CNOT1, ANKRD10, MBNL2, SEC31A, ZC3HAV1, MYH9, HSP90AB1, ANO6, NCKAP1, PBX3, IPO7, RICTOR, MSN, UTRN, TGFB2, EIF4G1, CMSS1, SMAD3, FAF1, USP9X, PLK2, MORF4L2, SEMA3C,
THBS1, PTK2, TOP2A, CORO1C, WAC, KPNA4, IQGAP1, SMG1, UAP1, B2M, AKT3, CCDC14, BBX, NFAT5, CDH2, ZFAND3, COPB1, POTEF, ANKRD28, SRP54, ANKRD17, HUWE1, ZNF148, POSTN, AKAP13

Decreased expression (100):
- MT2A (metallothionein 2A)
- FN1 (fibronectin 1)
- GAPDH (glyceraldehyde-3-phosphate dehydrogenase)
- FTL (ferritin light chain)
- NDRG1 (N-myc downstream regulated 1)
- IGFBP3 (insulin like growth factor binding protein 3)
- ABI3BP (ABI family member 3 binding protein)
- VIM (vimentin)
- FTH1 (ferritin heavy chain 1)
- RPS6 (ribosomal protein S6)
- AKAP12 (A-kinase anchoring protein 12)
- PHACTR1 (phosphatase and actin regulator 1)
- HSP90B1 (heat shock protein 90 beta family member 1)
- HLA-B (major histocompatibility complex, class I, B)
- F3 (coagulation factor III, tissue factor)
- RPL35A (ribosomal protein L35a)
- TPT1 (tumor protein, translationally-controlled 1)
- HSPA5 (heat shock protein family A (Hsp70) member 5)
- MARCKS (myristoylated alanine rich protein kinase C substrate)
- CAVIN1 (caveolae associated protein 1)
- TMSB10 (thymosin beta 10)
- DLG1 (discs large MAGUK scaffold protein 1)
- PTMA (prothymosin alpha)
- LOC112694756 (uncharaterized LOC112694756)
- RPS8 (ribosomal protein S8)
- RPLP1 (ribosomal protein lateral stalk subunit P1)
- SIPA1L3 (signal induced proliferation associated 1 like 3)
- ADM (adrenomedullin)
- ENO1 (enolase 1)
- S100A10 (S100 calcium binding protein A10)
- DTNA (dystrobrevin alpha)
- BTG1 (BTG anti-proliferation factor 1)
- KPNB1 (karyopherin subunit beta 1)
- WSB1 (WD repeat and SOCS box containing 1)
- RPLP2 (ribosomal protein lateral stalk subunit P2)
- PTPRF (protein tyrosine phosphatase receptor type F)
- RPL37 (ribosomal protein L37)
- SMURF2 (SMAD specific E3 ubiquitin protein ligase 2)
- GBE1 (1,4-alpha-glucan branching enzyme 1)
- GNAS (GNAS complex locus)
- ACTG1 (actin gamma 1)
- TMSB4X (thymosin beta 4 X-linked)
- RPL12 (ribosomal protein L12)
- IGFBP5 (insulin like growth factor binding protein 5)
- RPL23 (ribosomal protein L23)
- S100A6 (S100 calcium binding protein A6)
- HMGB1 (high mobility group box 1)
- AHNAK (AHNAK nucleoprotein)
- P4HB (prolyl 4-hydroxylase subunit beta)
- EIF1 (eukaryotic translation initiation factor 1)
- RPL30 (ribosomal protein L30)
- IFITM3 (interferon induced transmembrane protein 3)
- ANXA2 (annexin A2)
- TPM4 (tropomyosin 4)
- ZMYND8 (zinc finger MYND-type containing 8)
- MT1X (metallothionein 1X)
- FGFR1 (fibroblast growth factor receptor 1)
- RRBP1 (ribosome binding protein 1)
- RPL26 (ribosomal protein L26)
- PLIN2 (perilipin 2)
- ZNF432 (zinc finger protein 432)
- RPL34 (ribosomal protein L34)
- IER3 (immediate early response 3)
- PGK1 (phosphoglycerate kinase 1)
- GNB1 (G protein subunit beta 1)
- RPS20 (ribosomal protein S20)
- RPL35 (ribosomal protein L35)
- RPS27A (ribosomal protein S27a)
- RPL31 (ribosomal protein L31)
- JUN (Jun proto-oncogene, AP-1 transcription factor subunit)
- YBX1 (Y-box binding protein 1)
- RPL37A (ribosomal protein L37a)
- RPL8 (ribosomal protein L8)
- LMNA (lamin A/C)
- RPL27A (ribosomal protein L27a)
- LGALS1 (galectin 1)
- COL5A1 (collagen type V alpha 1 chain)
- RPS21 (ribosomal protein S21)
- MMP12 (matrix metallopeptidase 12)
- HILPDA (hypoxia inducible lipid droplet associated)
- PLOD2 (procollagen-lysine,2-oxoglutarate 5-dioxygenase 2)
- RPS27 (ribosomal protein S27)
- RPS12 (ribosomal protein S12)
- RPL36A (ribosomal protein L36a)
- RPS19 (ribosomal protein S19)
- LRRFIP1 (LRR binding FLII interacting protein 1)
- VDAC1 (voltage dependent anion channel 1)
- RPS17 (ribosomal protein S17)
- RPL5 (ribosomal protein L5)
- FAM162A (family with sequence similarity 162 member A)
- PSMA7 (proteasome 20S subunit alpha 7)
- RAI1 (retinoic acid induced 1)
- RPS3 (ribosomal protein S3)
- IRF2BP2 (interferon regulatory factor 2 binding protein 2)
- CD44 (CD44 molecule (IN blood group))
- NAV1 (neuron navigator 1)
- ABCA1 (ATP binding cassette subfamily A member 1)
- RPS29 (ribosomal protein S29)
- SQSTM1 (sequestosome 1)
- YWHAB (tyrosine 3-monooxygenase/tryptophan 5-monooxygenase activation protein beta)
